Organism: Homo sapiens
Source: Enrichr library LINCS L1000 Chem Pert
Set type: genes differentially expressed after treatment with a drug or compound
Resource: https://clue.io/

Up-regulated or higher (44):
- ABCC3 (ATP binding cassette subfamily C member 3)
- AHNAK2 (AHNAK nucleoprotein 2)
- AMIGO2 (adhesion molecule with Ig like domain 2)
- ATP9A (ATPase phospholipid transporting 9A)
- CARD10 (caspase recruitment domain family member 10)
- CCL18 (C-C motif chemokine ligand 18)
- CCL4 (C-C motif chemokine ligand 4)
- CD55 (CD55 molecule (Cromer blood group))
- CDK19 (cyclin dependent kinase 19)
- COCH (cochlin)
- CRIP1 (cysteine rich protein 1)
- DNAJB2 (DnaJ heat shock protein family (Hsp40) member B2)
- DUSP5 (dual specificity phosphatase 5)
- FOXO4 (forkhead box O4)
- GRN (granulin precursor)
- GTF2IRD1 (GTF2I repeat domain containing 1)
- IRS2 (insulin receptor substrate 2)
- KCNMA1 (potassium calcium-activated channel subfamily M alpha 1)
- KCNN4 (potassium calcium-activated channel subfamily N member 4)
- KLF5 (KLF transcription factor 5)
- KLF6 (KLF transcription factor 6)
- KLF7 (KLF transcription factor 7)
- LAMB3 (laminin subunit beta 3)
- LAMC2 (laminin subunit gamma 2)
- LOC399491
- MAFF (MAF bZIP transcription factor F)
- MGLL (monoglyceride lipase)
- MNT (MAX network transcriptional repressor)
- MTA1 (metastasis associated 1)
- MTMR11 (myotubularin related protein 11)
- NPIPA1 (nuclear pore complex interacting protein family member A1)
- OPTN (optineurin)
- PLPP2 (phospholipid phosphatase 2)
- RELB (RELB proto-oncogene, NF-kB subunit)
- RETREG2 (reticulophagy regulator family member 2)
- RNF167 (ring finger protein 167)
- SAT1 (spermidine/spermine N1-acetyltransferase 1)
- SEMA3C (semaphorin 3C)
- SNHG32 (small nucleolar RNA host gene 32)
- STX1A (syntaxin 1A)
- TARBP1 (tRNA guanosine 2 -O-methyltransferase TARBP1)
- TSC22D3 (TSC22 domain family member 3)
- TXNIP (thioredoxin interacting protein)
- VAT1 (vesicle amine transport 1)

Down-regulated or lower (72):
BRCA1, DHFR, KPNA2, NREP, PRAME, MYBL2, DTL, HEY1, PTTG1, BUB1, DLGAP5, KIF11, KIF14, PGAM1, FEN1, MCM10, RRM2, PLK1, UBE2C, DSCC1, EIF1AX, GINS1, NUSAP1, TRIP13, ASF1B,
NUP107, FOLR1, PCLAF, CSRP2, RAD51AP1, CCND3, GINS2, AURKB, TK1, PHGDH, RBP1, TPX2, PSAT1, SUV39H1, VRK1, NES, OIP5, CSTA, MCM4, FOXM1, CYCS, CDK1, HMGB2, MCAM, EIF5A,
SKP2, ATAD2, MCM2, TYMS, RFC3, DDIT4, MCM3, CCNA2, GCLM, BIRC5, BCAT1, TMX1, MAD2L1, AK4, CLIC4, ZWINT, NCAPG, KRT5, MYCBP, PCNA, CDC6, RAD51

Gene set: LJP007 A549 24H-NVP-BGT226-1.11
